TESK1 knockdown 96h HA1E
Homo sapiens, Enrichr library L1000 Kinase and GPCR Perturbations

Set type: genes differentially expressed after knockdown, knockout, mutation or overexpression of the named gene
Resource: https://clue.io/

Up-regulated or higher (300):
AMELY, HIF3A, VPS53, FN3K, SLC7A4, AVIL, NHLH2, CCDC33, CATSPERG, FRS3, RBMY2FP, TRIM33, EFR3B, CACNG5, RPA4, BRF1, SCRN1, OPN1SW, TNKS, PRKN, ZIC4, MGAT3, GH2, LINC02249, PCDHGA8,
TNPO2, NOP14, KCND3, RPL37, GJC2, CFDP1, RPS29, MROH7, PAX4, CASKIN2, DAB1, C8orf44, THTPA, MAPK4, RPS28, OR12D2, PPIA, PRKACG, EXOC7, ZC3H7B, DCAF7, VWA7, AMOT, TANC2, TRPC2,
PHC3, TRIM66, UCP3, RPLP0, CPNE6, KCNA2, PHF8, RPS4X, SLC6A11, PHF24, GNRH2, FOXE3, FGF23, TCP10L3, ST7L, KCNQ4, IL36A, SLC8A1, ZNF778, TBX10, SMIM14, POLR2J4, PLEKHH3, TAOK2, NEURL1,
CFAP74, KRT19P2, LOC730227, TLX1, FAF2, BTN2A3P, KRT35, ZNF362, FOXB1, S1PR2, OR1F2P, MORC2, FAM182B, ALK, ADAM30, TP53BP1, PCDHGB5, BRCA1, ZFR2, RXRB, PCDHGA1, KRT85, MKRN3, IRS4, TPT1,
PIK3C3, EEF1A1, RNF40, MIA2, PRX, RPL7, IVD, MAFB, GPR50, PACC1, PSG1, LCMT2, IQCE, PCDHA2, SLC2A11, TNR, FLCN, HTR4, RAB40AL, SLC4A5, SRGAP3, RPS10, COA4, PELP1, SNAPC3,
FNDC8, TRIM46, KRT84, TCHH, OR2H2, LINC00474, SUPT7L, NOS1, CPSF6, C22orf31, DCAKD, DBF4B, NTRK3, VENTXP1, HAUS5, DOCK9, SLC19A4P, CALY, CHRNA4, HUNK, RPS13, RBM4B, ABCB11, MED9, RPL7A,
GPR4, ZBTB7B, SIRT4, LOC100287483, FOXD2, ROBO4, LFNG, MAP3K13, GPR15, RPL18, CACNA1I, TUBGCP4, OBSCN, HCRT, PRKCG, GAPDH, MYL10, PDE6A, PMFBP1, RPS24, ADRA1A, BTRC, SLC6A2, LIM2, OR10C1,
TBX2, DOCK3, POU2F1, ARSD, DCHS2, MYCNOS, SLC22A17, MOGAT2, LOC284244, L3MBTL1, ZC2HC1C, SAFB2, GPX5, KCNMB3, HYDIN, MTHFSD, LOC441601, CRYBA1, MYCN, ZNF839, JPH2, ERC2-IT1, TACR1, CIB2, ACTMAP,
DUSP6, IDUA, CHRND, DHDDS, RAB7A, KLF17P1, TNP2, AGFG2, B3GNT3, ADCY8, ADGRF1, RFC1, SLITRK3, ASIC3, RAD50, EFCC1, TAS2R14, DPF1, GPR135, RPS15, DTNB, HES2, ZNF335, DDO, ADAM18,
JAK3, TMEM121, LILRP2, SP4, LMAN2, ATAT1, SARDH, PPARD, SHANK2, LPAL2, NYX, ADGRB3, MINK1, CASP10, LOC647070, PVT1, SCAPER, MDM2, CYB561, GUCY1B2, ALLC, GGTLC2, EDA2R, RPL23A, GPR75,
EEF1G, LOC729164, RPS2P45, LOC400084, NTN3, FAM106A, ZNF41, MAST2, RGS14, MMP1, COQ6, CYP2A7P1, RPL13, GPATCH1, SCN5A, NR5A1, KLK15, DNAJA3, SLC22A13, ZNF862, SCN10A, KCNK15, PCDHGA3, PDCD6, DCAF4,
GNAO1, SGSM2, GLP2R, C2orf42, RGS12, TRIM26, DMC1, DHX34, LOC100130741, RGR, KDM4D, FSTL4, CCT8L2, GDF2, RPL30, CDKL2, ASMTL-AS1, ACSBG2, AKAP4, MCF2L-AS1, CACNA1B, ACHE, SH2D3A, MASP2, TLN2

Down-regulated or lower (300):
DAZAP2, NOS2, RHEB, HNRNPA3P1, MRPS12, INVS, ZNF668, ATXN7L1, DTYMK, HTR3B, FASTKD2, CEP97, COQ7, ADAM12, MCM3AP, CDKL1, SUV39H2, CENPI, MAPK8IP3, RAD51AP1, ACADVL, F2RL2, ALDH7A1, PYCR3, CAPN10,
CENPO, WWTR1, IGF2R, PDPK1, ENOX2, PBXIP1, LPAR4, CRAT, HDAC5, APBB1, SCGB2A1, SGCD, DRC8, MTMR2, NTAQ1, FDPS, IGH, VPS33A, CYB5R4, SETMAR, PRO2012, GUCY1A2, LANCL1, EIF5A2, GLRX3,
TAGLN, EIF2B3, NUP214, TRGV5, TRIM48, MAGEA8, H4C6, VAMP5, ZNF764, ERCC8, POLR1F, SLC19A1, SLC35F5, MPZL1, GNPTAB, SSTR5, ALAS1, RASGRF1, TCP11L1, LHFPL2, RHOT2, GID8, CHTOP, TMEM151B, GPD2,
COLGALT1, USP22, CYP20A1, ARMC9, ARHGAP11A, MAPKAPK5-AS1, LPCAT3, IDI2-AS1, DYRK1A, MARCHF2, CABP5, CHML, ZBED4, SPSB3, NEK2, PRKRA, SLC30A5, MYO19, EPM2A, ASIC4, SPAST, NPPC, SAXO6, ETV6, PGGT1B,
TUBB6, NFIC, TRIM3, TUBA1A, ZSCAN2, TUBB1, PRMT2, RPS4Y1, KDSR, PRKD1, CPAP, ADGRE3, IGHA1, KREMEN2, SMAD4, CAMSAP1, CRYGC, TXNRD3, JPT2, SEPTIN2, ZBTB6, H4C13, NEIL3, VAV2, CIRSR,
TBCE, CIZ1, SPTLC3, NUP188, E2F1, ANAPC5, SNX29P2, HDAC3, ABCA7, MATN1, CCN1, PDE1C, ATP2B3, SLC39A9, VPS4A, GTSE1, PFN1, TUBA3C, NDUFAF5, PTMS, HOXC11, SVEP1, ID2B, CDC25C, PPP2R5D,
CNOT9, INKA2, NR2F6, TCF3, CLEC4E, FBXO38, WNT8B, HOXA2, GUCY2F, HJURP, NR2C2, SRSF2, PSPN, NFYA, HOXC5, PHEX, DCAF17, KCNE5, CCSER2, SCLY, KLHL22, PCIF1, HTR1D, CHD4, ZFPL1,
HNRNPDL, RPAIN, ARSB, MT4, CCNJL, PXDN, HSPB1, SNRPA1, POLG, PLA2G3, HLA-DRB4, MYBL2, SEC22A, FGF6, DCAF1, HABP4, BBS7, PSMD1, ZNF639, SNAPC5, PUF60, CASR, H2BC3, HTR2A, ST8SIA2,
ARL2BP, NF2, IKBKE, PPP4R3B, MAP3K3, PARPBP, BCAP29, DNM1L, CENPC, VPS50, KRT8, RANBP9, RNH1, ABI2, GABRA6, USP39, DCTN5, ZNF263, DLG2, NECTIN1, PPFIA3, CT55, NENF, ZSCAN16, RCAN3,
CTDP1, MRPS18C, FAM204A, GPR85, MAX, PLCB3, RINT1, CCNA2, OR7A17, DRICH1, HIVEP1, ZNF174, NUBP2, DGKE, IFNAR2, EMILIN1, LZTR1, THUMPD1, EN2, RPSA, KTN1, ELK4, NRP2, MMP19, GCN1,
GPR107, GUCA1B, TDRD3, COL19A1, DIDO1, THOC5, STAM2, FPR1, TOR1A, FBXO22, FCGR1A, COL1A1, HTR1A, SLC66A3, GCFC2, MLST8, CALU, PIGQ, KCNK7, KRT3, HLA-DRB6, RNF185, MVK, REM1, DNAJC10,
TSPAN2, RPL10, STX2, SAGE1, CNTNAP3B, SLC25A40, AGO4, ZBTB14, ATP6V0A2, ASB7, KRTAP5-9, SMAD5-AS1, NCLN, BLTP3B, RPL39, TPI1, USP15, SKIL, AKIRIN2-AS1, NTHL1, PWP1, DDAH1, NCKAP1, NCAPH2, CAMKK2
